Gene set: Dofequidar
Species: Homo sapiens
Database: Enrichr library LINCS L1000 Chem Pert Consensus Sigs
Set type: genes differentially expressed after treatment with a drug or compound
Resource: https://maayanlab.cloud/sigcom-lincs/#/Download

Up-regulated or higher (249):
A2M, ABCG1, ABHD3, ACSL5, ADAM28, ADARB1, ADGRF5, ADH5, ADIRF, AEBP1, ALG5, ANKRD11, ANKRD36, ASPN, ATP11B, ATP2A2, ATXN1, BAG2, BCHE, BGN, BMPR1A, BPIFA1, CALD1, CBR3, CCL19,
CCL21, CCNB1, CCNB2, CCND1, CD55, CD58, CD93, CD99, CDC20, CDH5, CDKN3, CEACAM5, CEMIP, CENPU, CEP170, CGRRF1, CKS2, CLIC5, COL10A1, COL16A1, COMMD8, COMT, COQ8A, COX7A1, CTSH,
CXCL13, CXCL14, CYP4B1, DDX39A, DES, DICER1, DLC1, DMAC2L, DNMT1, DPYSL3, DUT, EMILIN1, EMP2, ENOPH1, EPHA3, EVA1B, FABP1, FAM3C, FASTKD3, FGF13, FKBP3, FLNC, FOXF1, FXYD3, GINS1,
GINS2, GNAS, GOLGA8A, GOLT1B, GPER1, GREM1, GSTO1, GTF3A, HEY1, HIRA, HMGB3, HMGCS1, HMMR, HOPX, HSD17B2, HSD17B6, HSPB8, IFT25, ISLR, JPT1, KIF20A, KPNA3, KRT18, LAMA4, LAMB1,
LDB2, LEF1, LIPT1, LMNB1, LMO2, LPAR2, LRP8, LSM7, LXN, MAD2L1, MAF, MARCKSL1, MATN2, MAZ, MB, MCM2, MCM5, MCM6, MED23, MFHAS1, MGAT2, MGP, MMP9, MPZL2, MSLN,
MSMB, MTERF3, MUC5B, MX2, MXRA5, MYBPC1, NEK2, NME1, NOTCH1, NOTCH2NLA, NPIPB3, NUP85, NUSAP1, NXT2, OGN, OSBPL3, PAXIP1, PCLAF, PCNA, PCOLCE, PCP4, PDLIM3, PDLIM5, PDZRN3, PFDN4,
PHACTR2, PHTF2, PIEZO1, PKN1, PLCB1, PLK1, PLN, PLS3, PLXNA1, PNMA1, PNN, PODXL, POLE2, POLG2, PPP2R3C, PRC1, PRRX1, PSMA3, PSMA6, PSMD10, PTGIS, PTTG1, RAD51AP1, RALGAPA1, RALGPS2,
RAMP1, REEP1, REV1, REV3L, RFC4, RGCC, RGS5, RNPS1, RPL39L, RPS4Y1, RUFY3, S100P, SAMSN1, SATB2, SCAF4, SDC2, SELENBP1, SERPINF1, SFTPA2, SFTPB, SIKE1, SKP2, SLBP, SLC14A1, SLC20A1,
SLC26A2, SLC30A1, SMPX, SMYD2, SNAI2, SPARC, SPARCL1, SPG7, SPON2, SPRED2, SPRY1, SPRY2, SPRY4, ST6GAL1, STK17A, TACC2, TACC3, TCF21, TFRC, TGFB1I1, TIMM13, TIMM9, TIMP3, TM2D3, TMED5,
TMEM158, TMEM204, TMEM267, TMEM50B, TOR1AIP1, TPSAB1, TRAPPC3, TSPAN12, TSPAN7, TTN, TXNDC9, TYMS, UBE2S, UCK2, UGT2B17, UTP18, WASL, XAF1, XYLT1, ZBED2, ZEB1, ZFPM2, ZNF12, ZNF652

Down-regulated or lower (245):
ADD3, BSPRY, RNF167, PPBP, ARID5B, RRAGD, LBP, HSPB1, TCN1, CLTB, RBKS, BICC1, DHDDS, GPC4, CEBPB, QDPR, KLF6, ELL2, NPR3, RAP1B, CA2, TMBIM1, LRP2, MMP7, DNAJA3,
FOSL2, KIF5C, HAT1, IGFBP2, FYN, FMO2, GFRA1, ADIPOQ, PRB1, S100A7, BCKDHA, KLK7, CTSV, EREG, MAP1B, CPB1, CPA4, G0S2, CRYAB, CXCL1, LAPTM4B, SCGB2A2, IGLL1, ALDH2, FGR,
DEPP1, SDC4, STC2, SERPINE2, IRAK3, RBP1, LAMP1, MMP12, RCN1, UNC13B, ABLIM1, FOXC1, FBP1, WNT5B, SOX10, SYT11, E2F2, PPP1R13L, FAM171A1, EIF4B, EBI3, LGALS3BP, SARAF, SAMHD1, ATF3,
DNAJC12, VTCN1, ROR1, FLG, GABRP, APP, MMP3, ITGA2B, JAK1, PSAP, TIMM22, GSTP1, P3H2, FXYD2, FCN1, DNAJC6, TLE4, CPM, MYO1C, CDKN1A, CST3, IRS2, GSTM3, TSPO, PDZK1IP1,
SERPINB2, AREG, SLC17A3, TSPAN31, CITED2, BBOX1, ERBB4, ADGRE1, PRKAR2B, FOLR1, RBP4, PGD, TFF1, BRINP1, TKTL1, LY75, ANXA3, PTX3, RELB, ARHGAP32, AK4, PIK3CD, TPD52, IRX5, CRABP1,
NRCAM, NTS, KLF4, TIMP4, SORT1, AQP9, TNFSF13, JUND, PAPPA, RTN3, PDZD8, CYP1B1, PRUNE2, TCP11L1, AHCYL1, PTGER4, PF4, ORC1, PLBD1, GNAI2, VNN1, SCGB1D2, SLC16A1, ZFAND5, PRSS21,
TNFSF10, ATP1A1, SSBP2, EFNB2, HDAC6, PBX3, LDOC1, TNFAIP2, CARMIL1, ADAM10, RRS1, PCSK1N, AZGP1, LTA4H, PRPF4, ENPP4, EIF5A, TXNIP, CXCL5, KIF1B, CTSZ, CIDEC, SERINC3, TPD52L1, PHACTR1,
NCKAP1L, DEFB1, CDA, CRISP3, SLC1A4, CXCL3, TUBB2A, FGF2, HK3, CYBRD1, RAB11FIP1, CD59, COL9A2, FOSB, SRPRA, EDF1, PPP2R2A, SLC25A14, CD40, EPHA4, SRC, UCHL1, PAIP2B, PLIN1, LGR5,
PSAT1, DNAJB2, SLC22A17, AMOTL2, PLAAT3, SLC39A6, NIPSNAP1, DLX2, YWHAZ, TWIST1, SLC67A1, MAMLD1, TUFT1, GNAI1, MSN, LYN, GNA13, SAT1, R3HDM2, MCTP1, CHI3L1, SPINT2, FTH1, PPA1, PENK,
RAB21, TUBA4A, ALCAM, ACKR1, MRPS16, NOVA1, MARCKS, TMEM45A, KRT14, TCL1A, ITGB3, CDV3, PNKP, CTSS, BUD23, KLF2, SPP1, SULT1C2, KLK5, CCL4
